Organism: Homo sapiens
Source: Harmonizome dataset NIBR DRUG-seq U2OS MoA Box Gene Expression Profiles
Set type: drug perturbation
Association: gene-drug perturbation associations by differential expression of gene following drug perturbation
Measurement: gene expression by RNA-seq

Increased expression (4):
- RNASE2 (ribonuclease A family member 2)
- COX5B (cytochrome c oxidase subunit 5B)
- APRT (adenine phosphoribosyltransferase)
- RPL37 (ribosomal protein L37)

Set: AB-50-OH27_1uM
Dose=1uM, methyl 2-[(1R,2S,4S,7E,10R,12R,13R,14E,16R)-2,12-dihydroxy-4-[(2S,3R,4E,6E,8E)-3-methoxy-4,8-dimethyl-9-(2-methyl-1,3-oxazol-4-yl)nona-4,6,8-trien-2-yl]-1,13-dimethyl-6-oxo-5,17-dioxabicyclo[14.1.0]heptadeca-7,14-dien-10-yl]acetate, tubulin antagonist targeting TUBB (Novartis, 101408705)
Link: https://pubchem.ncbi.nlm.nih.gov/compound/101408705
